Gene list: ALDH1A2_KO_GDS4836_290_mouse_anterior embryonic brain
Species: Mus musculus (genes given as human orthologs)
Database: Harmonizome dataset GEO Signatures of Differentially Expressed Genes for Gene Perturbations
Study: GDS4836
Link: http://www.ncbi.nlm.nih.gov/geo/query/acc.cgi?acc=GDS4836
Set type: gene perturbation
Association: gene-gene associations by differential expression of gene A following perturbation of gene B
Measurement: gene expression by microarray

Increased expression (281):
FERMT2, HINT2, SORCS3, NCOR1, COMMD5, BNIP3, RBM12B, ELL2, CDKN1A, OCSTAMP, FUT8, CTNNA1, NEUROG1, USP11, ACP6, ASB17, HHIP, ADRA2B, KCNH7, CASP7, DMRTB1, DDIT4, ADGRB1, CWC22, ABCC2,
C6, TLCD4, HTR5A, KRT19, MANBAL, GSKIP, PPOX, RAB11A, SPTA1, ALDH1L2, EDA2R, CD59, GTF3C3, CD63, EME1, SNX30, NRG2, EPOR, CA9, GP9, STC2, MRPS16, AKR1E2, TSPAN33, TNFRSF14,
MED31, EPB42, HESX1, COL20A1, NKD1, ANKRD22, SLC25A37, ACHE, KLF1, NDRG2, STC1, SLC16A10, EHD2, GALNTL5, FRA10AC1, PGM3, OR1N1, SESN2, TUBA4A, SPDYA, ERO1A, KEL, SPNS3, CACNA1G, SPTB,
SLC37A4, SLC40A1, H19, TBX5, ANKRD37, GALNT7, ADM, FAM78A, PSMD4, UROS, PAK1IP1, STEAP3, HIF3A, ANK1, HOXB2, PGM1, NDRG1, KCNJ2, GMPR, ADD2, GADD45G, BMP2K, PLEK2, GTF2H3, TNNC2,
ALDH1A2, CPLX4, GYPC, SPARCL1, INSM1, GIMAP7, NEUROD4, UCP2, MYH4, FECH, CDC42EP3, CAPN1, CHCHD5, SV2B, ZIC5, CPOX, PTS, TENT5C, FOXO3, IP6K1, RHAG, NTRK2, COX6B2, PYCR1, POSTN,
ACTA2, BLVRB, SLC39A12, ERMARD, SPNS2, CLK1, PHRF1, CH25H, SNCA, SPATC1, GFI1B, PKHD1L1, FGGY, TMEM125, CCDC141, CCNQ, OR52A1, DHRS11, HSD3B1, MARCHF7, PKLR, ZNF451, STAG3, UBE2L6, CTSA,
RIDA, GTPBP10, SLC38A5, PPP1R3C, RORA, SYNE2, OLIG3, EEF1AKMT3, TRIB3, FBXL20, SLC43A3, SLC39A8, CCL3L3, ANXA2, RAN, ABCB10, EPHB1, ACSS1, CREB3L1, CLK3, GPRIN2, S100A1, PLIN2, COPZ2, BHLHE40,
STEAP2, CSF2RB, CPEB4, ATP1B2, ATP2A1, ATF3, HMBS, GIMAP1-GIMAP5, LYL1, TSPAN32, ENO2, GLIPR2, SLC6A9, COL4A6, HTRA1, MFSD2B, PFKP, GRAP2, LHFPL7, CCDC160, LARP4B, HEBP1, RNF31, PURG, PXMP4,
AGTR2, GUCY1B1, NHERF4, VLDLR, TINAGL1, PF4, MRGPRD, THOC2, ELF1, SLC10A5, RENBP, HBG2, PLA2G2F, GIMAP8, TMEM45A, CHCHD10, FAM219A, NFRKB, SIX1, TARM1, PRND, ZAR1L, ARRDC5, OR1I1, ALAS2,
NHLH1, EIF2AK1, HRH4, CITED4, HEMGN, ZFPM1, MPP1, ANTKMT, XK, ZNF474, TREML2, DISP3, MMP14, COX4I2, ESRRG, SLC30A10, MGST3, CRYM, TMEM184A, SLC4A1, GATA1, MEOX1, PPP1R14A, CER1, CRYBB3,
AK7, RUNX1, MRAP, MRPL11, SACK1A, CHRNG, ZC3HAV1, TRIM10, ADPGK, CLEC9A, HPX, ERMAP, ARRDC3, ALDH6A1, TMEM54, EEF1D, TGFBI, KBTBD11, SLC43A2, KCNN4, MRPS23, KCNE3, PTP4A3, RAD9B, CHAC1,
EGR1, NEUROD1, TGM2, SP3, ZNF780B, MAFA

Decreased expression (198):
MTFR2 TTL PUS7L IFIT2 CFAP53 NETO2 RTN4IP1 LHX8 GLT1D1 TBR1 ATF2 LY6D IDI1 REG4 LRRN4 KCTD1 TSLIG3B SCD PNLIPRP2 CYP51A1 IRF8 EEF1A1 GPR179 GNG4 HSP90AA1
PSMA1 DMD H2AC15 KHDRBS1 TNFRSF18 NTN5 LDLR PRAMEF20 PIK3R1 VPS45 PYCARD ZNF667 ATP6V0A1 NFKB1 CDH5 UPF1 SAMD4B INSIG1 UNC13B MARCHF4 PROM2 SLC6A2 STARD10 SVOPL ZNF541
HNRNPD FAM174B EGR3 VSIG4 ARSB DHCR7 WDTC1 TSC22D3 PRR18 DAPL1 CYTL1 MGAT4A XPO1 DMXL2 CCL19 TNFRSF1A LYSMD3 FABP5 HDDC2 FAM90A1 SATL1 MTFP1 SOX1 MUC5AC TAF9B
H1-3 TTLL7 DCUN1D5 NOP10 JAKMIP2 EXOSC9 MIER2 TAFA4 TAL2 KBTBD2 SKOR2 HSPB3 RBMS1 TUBB4A PILRB LHX2 NUMBL FDFT1 ILDR1 NR2E1 NALF2 C2CD4C RHEBL1 ASGR1 SLAIN1
MUC5B OR5M10 NSDHL PRSS21 MRPL10 TSEN15 MRS2 COL22A1 H2BC4 SCARF1 AACS MAPK8IP2 SYT11 PANK3 HTR1F LRFN1 VEZF1 NDP GLO1 FNTB PDYN HDHD3 LSS SH3BGRL2 H3C8
ARHGDIB VWCE ZAN CLSTN2 LOC646862 RBFOX2 WDFY4 GNG3 PLA2G7 CLEC4D COQ9 FAM76A MAP1A MPHOSPH6 LDLRAD2 IGLON5 TNFSF10 SNRPB CCR3 TDRD6 SETDB1 RET POGLUT2 CST3 CDH20
CGGBP1 SRXN1 PRR19 DTL NHLRC2 H4C1 PTPRZ1 H3C1 DGKE PTPRQ PLA2G4C OC90 DYNC1I1 GAS2L3 CNTN6 CARF ZDHHC19 LCT PRLH SEC14L2 LRRC38 SURF2 AFG2A RERE PLK4
MORN4 NALF1 DAP B3GALNT1 POLR3A MFSD2A CRMP1 WBP2NL MYO1C CR2 ACBD6 SAYSD1 NHSL3 SIRT7 SLC44A5 CACNG7 TRH MMADHC HSF1 INA MAPK11 CSN3 UPK3A
